Organism: Homo sapiens
Source: Enrichr library Proteomics Drug Atlas 2023
Set type: proteins whose abundance changes after treatment with a compound
Resource: https://www.nature.com/articles/s41587-022-01539-0

Up-regulated or higher (147):
ABCF1, ADCY10, AGFG1, ARFIP1, ARHGAP44, ARSK, ASPHD2, ATXN2, BAHCC1, BCOR, BRCC3, BTBD7, CA2, CCDC170, CCDC77, CCN3, CDC20, CEP72, CKM, CLN3, CLN8, COA5, COBL, COMMD2, CRIM1,
CTNNAL1, CTNND2, CYBRD1, DNAJC22, DONSON, DOP1A, EHF, EIF4A1, ENC1, ERBB3, EVI5L, FAM171B, FAM8A1, FKBP1A, FLCN, GIN1, GLT8D2, GMIP, HELQ, HIKESHI, HLA-B, HMGB2, HSPA12B, HSPA6, IFFO1,
ITGAM, ITGB1, KCTD12, KIAA0825, KLK6, LMBRD1, LMOD1, LPIN3, MDM4, MED19, METRN, METTL22, MKX, MRC2, MRFAP1, MROH6, MSX1, MTCH2, MTFR2, MYH4, MYNN, NAP1L1, NDUFAF6, NES, NFE2L1,
NMNAT3, NRIP1, OGFRL1, ONECUT2, ONECUT3, OTUD5, PCBP3, PHLDB3, PIMREG, POLQ, PRR36, PSRC1, RAMAC, RGN, RILPL2, RNF138, RNF4, RPL26, RPS15, RPS21, RPS6KB2, RXRA, SACK1D, SBNO2, SEMA6B,
SEPHS1, SERF2, SET, SFXN1, SFXN2, SLC1A3, SNRPD1, SORT1, SPCS1, SPTBN5, TANC2, TENT4B, THAP11, TIGD5, TM7SF2, TMBIM6, TMEM102, TMEM106C, TMEM132A, TMEM160, TMEM51, TNFAIP1, TNS2, TPM1, TPM2,
TPST2, TSSC4, TTLL4, UBE2A, USP31, WDR20, XBP1, XIRP2, XRCC4, ZDHHC3, ZFP64, ZG16B, ZHX1, ZKSCAN3, ZNF224, ZNF263, ZNF286A, ZNF354A, ZNF729, ZNF740, ZNF799, ZSCAN29

Down-regulated or lower (146):
ABCC10, ABCC3, ABCD1, ABHD6, ACTN4, ADGRF1, ADIRF, ALDH1A1, AMACR, AP4S1, ARG2, ARHGEF3, ARPIN, ATP6V0A1, BLZF1, BRD3, BRK1, C2CD3, C4BPA, CBR1, CCDC158, CCSER2, CD58, CELSR2, CENPI,
CHRD, COL14A1, CSPG4, DAP, DCTN2, DMAC2L, DTWD1, ENTPD5, FAM124A, FANCC, FGFBP1, FGFR1, FIG4, FN1, GDF15, GLI4, GRHL1, GZF1, HBA1, HELB, IER5, IFT54, IMMP2L, IRX4, ISOC2,
ITGA1, JARID2, KCTD21, KDELR2, KLF4, KMT2C, KRT222, LCORL, LMTK2, LUC7L2, MAP3K12, MCFD2, MCRIP2, MCTP2, MERTK, MID2, MIIP, MIS12, MRAS, MVP, NAIF1, NBPF20, NDRG1, NDUFA11, NFIX,
NHSL1, NR1H2, NR2C2, NRP1, NUCB1, OAF, OASL, PARP3, PEMT, PEX19, PFDN4, PFKFB1, PIP, POFUT3, POLR3K, PPP1R14C, PRAF2, PREX1, PRSS8, PUM1, PWWP2B, RAB28, RBX1, RCAN3, REV3L,
RNF13, RNF166, RPE, RTN1, RWDD2A, S100A11, SACK1F, SDSL, SENP8, SERAC1, SERINC5, SERPINE1, SF3B4, SLC1A1, SLC25A23, SLC25A44, SLC38A7, SLC41A3, SMAD1, STARD13, SVIP, SYTL4, TACSTD2, TAF9B, TFAP2C,
TICAM1, TIMM8A, TK2, TLCD4, TMEM120A, TMEM129, TMEM147, TMSB10, TRAF3, UBQLN2, USP45, WASF3, ZDHHC12, ZFP91, ZHX2, ZNF362, ZNF692, ZNF827, ZNF865, ZNF92, ZRSR2

Set: Pomalidomide
